Silenced gene: UBA5
Species: Homo sapiens
Database: CM4AI KOLF21J CRISPRi Gene Perturbation Atlas, Harmonizome

Up-regulated genes (261):
FLI1, VWA3B, CNEP1R1, CATIP, ZMYND10, ERVFRD-1, LVRN, GPR119, LRRC74B, ABCB6, GCSAML, PRSS33, PNMA2, IGF2, ECM1, ZNF831, ADAMTS5, CST11, RSPO3, TTC9B, ARL2, TIGD3, CHRNA10, DNAJB11, CANX,
FOXE1, GPR37L1, ETV2, BDKRB1, AKR1A1, KIAA0319L, EED, FIG4, FOLR3, ADAM29, PRDX4, ATP6V0B, SDR9C7, GPR39, SLC11A1, ARFGEF3, ERICH6B, KCNA5, SETDB1, POU4F2, CD8A, PHEX, CD68, DGAT2L6, TRIM50,
OR2AT4, CPHXL, NOTO, FGB, COX7B2, WNT16, SMTNL1, AXDND1, IFITM1, SLC6A18, HHLA2, ESR1, FATE1, MUTYH, GPC2, TLX3, AKR7L, CDH22, SERPINH1, HAL, KLHL34, GRIN1, PRSS55, LY96, CYP2U1,
ALDH3B1, RBBP8NL, BORA, PCDHGA11, SLC39A7, C18orf63, PSMC4, RSPH4A, CLDN6, MYH7B, RNF113B, MIA3, IP6K3, CGB3, KRTAP5-11, STYXL2, SOWAHB, RNF39, BDKRB2, ZDHHC17, GDNF, GPR6, ZNF835, SLC7A4, CHRM1,
SIM2, EEF2, H2BC3, FOXG1, VSIG8, NACC2, RRAD, UROC1, TAS2R8, CXCR2, SEC11A, CTSS, RBX1, TLR1, STX17, GSTA3, CLEC12A, SLC16A10, LITAFD, CMC4, SLC44A5, MYOCOS, MPPED2, LYZL4, EYA3,
SAMD15, RTP4, H2BC1, FGF10, PANK4, KCNK15, ADARB2, INPP5F, TNFRSF1A, S100A6, CBLIF, NHERF4, HOXC13, NDFIP1, TMEM271, CSDC2, SSR3, BSCL2, TMEM14C, SRR, CCDC170, RMI2, TRIM63, GH2, GZMM,
OSGIN1, TMPRSS13, SPCS2, TBPL2, TRPC5OS, OR2AJ1, MTNR1B, OIT3, MRAP2, ANKRD33, ATOSA, SULF1, GSTM5, COL11A2, TMEM132A, NOTCH2NLR, RPL21, SERPINB8, FAM187B, F2RL2, TAS2R46, KCNIP3, KCNJ4, NHLRC4, PPP1R3F,
ANKLE2, KLRF2, ZACN, SERP1, SCGB1A1, IL17F, UFM1, S100G, ITLN1, RAB40AL, GOLGA6D, CNIH1, HTR1B, DSG4, LRTM2, ZNF705A, TMED9, MAFK, FAM107A, CNTN2, NR5A1, KBTBD3, SAP30, TMEM184C, POPDC2,
IL17B, EIF1AD, ITGAL, OR3A1, GALNTL5, NCAPD3, ARF1, ITIH6, PIWIL1, DMRTC1B, PHF11, ERVW-1, PTPN20, COMMD9, XIRP2, CETP, SPAG6, PTCRA, ZNF804A, TAS1R2, NPFF, ALOXE3, MRPL44, ROM1, CALU,
XBP1, EXPH5, HMGB4, EPHA3, MB, SRL, BHLHA9, AKR7A2, MRLN, ZNF99, PROC, GREM1, TMIGD3, PGM5, OR52N4, TUBB1, SYTL4, HSPA5, GAGE10, CFAP74, GPR26, HERPUD2, LAX1, APAF1, ACKR5,
TMEM268, ST6GALNAC1, NFAM1, CIBAR2, GPX4, MICOS10, KLHL6, GLRA3, FCMR, GNAT2, FBXO47
